Delivery involving trials current rna, PMC5485616 (Table2)
Homo sapiens, Enrichr library Table Mining of CRISPR Studies

Study: PMC5485616
Set type: hits from tables of published CRISPR screens

Genes (21):
- ANGPTL3 (angiopoietin like 3)
- CASPASE2
- CLUSTERIN
- DDIT4 (DNA damage inducible transcript 4)
- EPHA2 (EPH receptor A2)
- GCGR (glucagon receptor)
- GRB2 (growth factor receptor bound protein 2)
- HIF1A (hypoxia inducible factor 1 subunit alpha)
- HSP27
- HUNTINGTIN
- MYC (MYC proto-oncogene, bHLH transcription factor)
- PCSK9 (proprotein convertase subtilisin/kexin type 9)
- PKN3 (protein kinase N3)
- PLK1 (polo like kinase 1)
- SERPINH1 (serpin family H member 1)
- SOD1 (superoxide dismutase 1)
- STAT3 (signal transducer and activator of transcription 3)
- TP53 (tumor protein p53)
- TRPV1 (transient receptor potential cation channel subfamily V member 1)
- TTR (transthyretin)
- XIAP (X-linked inhibitor of apoptosis)
